Gene list: TTLL9
Species: Homo sapiens
Database: Harmonizome dataset CM4AI KOLF21J CRISPRi Gene Perturbation Atlas
Description: tubulin tyrosine ligase-like family member 9.  (NCBI Entrez Gene Database, 164395)
Set type: gene perturbation
Association: gene-gene perturbation associations by differential expression of gene A following perturbation of gene B
Measurement: gene expression by RNA-seq

Increased expression (211):
FPR2 GPR55 LIPH DUXA DNASE1L2 LMO1 FFAR4 KCNJ9 ASB14 SCG2 WDR87 CDH5 USH1G NTRK2 SIX6 OR5P3 RASL10A FGF21 DNAJC5G SLC6A7 MUSK GRIA2 MYOM3 CRYGN BHMT2
LGALS9 SPHK1 KRTAP5-2 DNAH2 METTL21C WFDC13 MUC20 WNT8B CX3CR1 SLC9C2 THRSP BSX GUCY2F CACNG1 ZNF556 TDRD6 UMODL1 DBH OR9H1 CCN3 ALDOB GBP4 ALX1 CEACAM7 SAG
MYEOV MS4A5 NSG2 H2BC3 PPDPFL SPMIP11 TEKTL1 CIMIP2C WASH8P SMIM43 GLYATL1B MEIOSIN H2BW2 MROH5 ARL8A LTB UROC1 LIX1 IFIT2 PTPRC PRB4 RS1 OR2A7 OR2A5 LOC124906892
CYP3A4 DMBX1 LRRC73 CELA2A OVOL1 EXOC3L4 NPFF CFAP45 KLRF1 MYH15 PVRIG SLC4A1 KLHL41 CSF1R CLEC1A CXCR6 S100A14 LOXHD1 TCEA3 GCOM1 KCNK4 GAL3ST2 IL17REL HSF4 ORM2
ZNF676 SULT2A1 SPINK9 UTS2B AGAP2 SAMD9 PLA2G12B EPGN SYNGR4 COL6A5 GPR62 CHI3L1 DRD2 CLEC4C CDH10 CPA3 SLC38A8 PRR15L RASA4 TEX38 PRAP1 CASQ2 ARHGAP40 TRIM50 LMX1A
GOLGA8T C4BPA FOXP3 GOLGA8K PGM5 LRRC38 SP100 AMER2 POTEJ SLC36A3 PXT1 PHACTR3 PASD1 ZBED6 AOC3 CER1 GIPR PKHD1L1 ECEL1 TMEM233 NDUFAF7 PSMG1 DNAH6 SCN8A DECR2
PSMD3 HSPD1 UBE2G1 HCRTR2 SPACA9 BSND PRSS36 C1QTNF7 NPM2 DUSP15 ACTL6B SYT15B HNRNPUL2 GARRE1 MRO APBA2 ARHGAP17 MAN2B1 ATP10D TEKT5 ISLR2 C11orf87 DISP1 TMC1 ITGB3BP
EMCN ZNF512B GGA3 SEPTIN1 CLIP2 PHYKPL SUPT16H ARHGEF4 CNTD1 ARHGEF10L HIC2 PNO1 ELP5 CIDEB PPP3CA FMNL3 ZNF221 BTN2A1 SIN3A MTPN ADARB2 HERC3 PDGFD CARD19 CCDC126
C12orf57 FAM20A CCDC106 FAM216A YBEY SERINC5 DBNL TCERG1 ERO1A RORA COG2

Decreased expression (108):
- FAM43A (family with sequence similarity 43 member A)
- CCR10 (C-C motif chemokine receptor 10)
- MUSTN1 (musculoskeletal, embryonic nuclear protein 1)
- SLC5A2 (solute carrier family 5 member 2)
- GUCY1B1 (guanylate cyclase 1 soluble subunit beta 1)
- PLA2G15 (phospholipase A2 group XV)
- PTPRQ (protein tyrosine phosphatase receptor type Q)
- FPR1 (formyl peptide receptor 1)
- CFAP99 (cilia and flagella associated protein 99)
- NOG (noggin)
- OR9Q1 (olfactory receptor family 9 subfamily Q member 1)
- PLEKHG7 (pleckstrin homology and RhoGEF domain containing G7)
- PRAM1 (PML-RARA regulated adaptor molecule 1)
- NPIPB15 (nuclear pore complex interacting protein family member B15)
- AKAP14 (A-kinase anchoring protein 14)
- BTC (betacellulin)
- PAX7 (paired box 7)
- CIITA (class II major histocompatibility complex transactivator)
- TTLL2 (tubulin tyrosine ligase like 2)
- RIMBP2 (RIMS binding protein 2)
- ATP1A4 (ATPase Na+/K+ transporting subunit alpha 4)
- SPAG8 (sperm associated antigen 8)
- AKR1C2 (aldo-keto reductase family 1 member C2)
- NLRC3 (NLR family CARD domain containing 3)
- NOX3 (NADPH oxidase 3)
- LRRC26 (leucine rich repeat containing 26)
- PVALEF (parvalbumin like EF-hand containing)
- C1QTNF12 (C1q and TNF related 12)
- GRIN2C (glutamate ionotropic receptor NMDA type subunit 2C)
- SLA (Src like adaptor)
- RAD9B (RAD9 checkpoint clamp component B)
- GDF6 (growth differentiation factor 6)
- GPR87 (G protein-coupled receptor 87)
- C11orf16 (chromosome 11 open reading frame 16)
- TMED6 (transmembrane p24 trafficking protein 6)
- ADAM8 (ADAM metallopeptidase domain 8)
- IAPP (islet amyloid polypeptide)
- DDTL (D-dopachrome tautomerase like)
- SHISA8 (shisa family member 8)
- TRIM34 (tripartite motif containing 34)
- RRP9 (ribosomal RNA processing 9, U3 small nucleolar RNA binding protein)
- ORC1 (origin recognition complex subunit 1)
- DPP7 (dipeptidyl peptidase 7)
- IGFBP4 (insulin like growth factor binding protein 4)
- MTRES1 (mitochondrial transcription rescue factor 1)
- FAM117B (family with sequence similarity 117 member B)
- TEX22 (testis expressed 22)
- RASEF (RAS and EF-hand domain containing)
- ST6GAL2 (ST6 beta-galactoside alpha-2,6-sialyltransferase 2)
- ABLIM1 (actin binding LIM protein 1)
- ALKBH4 (alkB homolog 4, lysine demethylase)
- PPP1R1B (protein phosphatase 1 regulatory inhibitor subunit 1B)
- RNASEH2B (ribonuclease H2 subunit B)
- PAQR3 (progestin and adipoQ receptor family member 3)
- GPN1 (GPN-loop GTPase 1)
- PARP11 (poly(ADP-ribose) polymerase family member 11)
- ATP6V0A1 (ATPase H+ transporting V0 subunit a1)
- SRD5A3 (steroid 5 alpha-reductase 3)
- RFX4 (regulatory factor X4)
- SLITRK3 (SLIT and NTRK like family member 3)
- CNGA4 (cyclic nucleotide gated channel subunit alpha 4)
- WDR72 (WD repeat domain 72)
- IL6ST-DT (IL6ST divergent transcript)
- BORCS6 (BLOC-1 related complex subunit 6)
- TAPBP (TAP binding protein)
- TDRD3 (tudor domain containing 3)
- ZNF790 (zinc finger protein 790)
- ADAMTS20 (ADAM metallopeptidase with thrombospondin type 1 motif 20)
- APOBEC3F (apolipoprotein B mRNA editing enzyme catalytic subunit 3F)
- EVC (EvC ciliary complex subunit 1)
- FAT2 (FAT atypical cadherin 2)
- SAPCD1 (suppressor APC domain containing 1)
- NT5E (5'-nucleotidase ecto)
- NLN (neurolysin)
- BTN3A3 (butyrophilin subfamily 3 member A3)
- NBPF14 (NBPF member 14)
- HERPUD2 (HERPUD family member 2)
- PLD6 (phospholipase D family member 6)
- RP1L1 (RP1 like 1)
- C2CD2L (C2CD2 like)
- TMX1 (thioredoxin related transmembrane protein 1)
- NCAPG (non-SMC condensin I complex subunit G)
- NALCN (sodium leak channel, non-selective)
- ZNF324B (zinc finger protein 324B)
- GAN (gigaxonin)
- AFAP1 (actin filament associated protein 1)
- PPP1R3E (protein phosphatase 1 regulatory subunit 3E)
- CDH15 (cadherin 15)
- LOC730098 (uncharacterized LOC730098)
- TMEM225B (transmembrane protein 225B)
- PLSCR4 (phospholipid scramblase 4)
- SPP1 (secreted phosphoprotein 1)
- SRXN1 (sulfiredoxin 1)
- NAT9 (N-acetyltransferase 9)
- SMIM26 (small integral membrane protein 26)
- ZNF143 (zinc finger protein 143)
- PARN (poly(A)-specific ribonuclease)
- ZNF565 (zinc finger protein 565)
- ARFGAP2 (ARF GTPase activating protein 2)
- PRKD3 (protein kinase D3)
- PGRMC2 (progesterone receptor membrane component 2)
- MFNG (MFNG O-fucosylpeptide 3-beta-N-acetylglucosaminyltransferase)
- UHRF2 (ubiquitin like with PHD and ring finger domains 2)
- RMDN2 (regulator of microtubule dynamics 2)
- NCAM2 (neural cell adhesion molecule 2)
- ZNF222 (zinc finger protein 222)
- USP51 (ubiquitin specific peptidase 51)
- CMKLR2 (chemerin chemokine-like receptor 2)
